# BC-22-OI74_0.1uM

Organism: Homo sapiens
Source: Harmonizome dataset NIBR DRUG-seq U2OS MoA Box Gene Expression Profiles
Set type: drug perturbation
Association: gene-drug perturbation associations by differential expression of gene following drug perturbation
Measurement: gene expression by RNA-seq

Dose=0.1uM, HhAntag, Hedgehog Signaling Inhibitors targeting SHH, SMO, IHH, DHH (Novartis, 9911630)

Increased expression (2):
RPLP1, RPL41

Decreased expression (2):
RBPJ, NFKBIA

Link: https://pubchem.ncbi.nlm.nih.gov/compound/9911630
